# PD-173074

Organism: Homo sapiens
Source: Enrichr library LINCS L1000 Chem Pert Consensus Sigs
Set type: genes differentially expressed after treatment with a drug or compound
Resource: https://maayanlab.cloud/sigcom-lincs/#/Download

Up-regulated or higher (237):
ABHD4, ABLIM1, ACACA, ACAT2, ACKR3, ACSL3, ACTN1, AEBP1, AGR2, AK4, ALCAM, ALDH1A1, ALDH2, ALDOC, AMDHD2, ANK2, ANXA3, ANXA6, ARHGEF2, ASNS, ASS1, ATF4, ATIC, ATXN1, AVEN,
B4GALT4, BAG2, CALB1, CALD1, CARHSP1, CBR3, CBS, CDCA4, CDH2, CEACAM5, CEACAM6, CEBPG, CEMIP, CETN2, CFD, CFLAR, CHAC1, CLIC4, CNDP2, COL10A1, COL14A1, COL16A1, CREB1, CREB3L1, CRIP1,
CRISPLD2, CTH, CTSH, CYB5A, CYP51A1, DCPH1, DDIT3, DDIT4, DHCR24, DHCR7, DKK3, DOK5, DPYSL2, DUSP3, EAF2, EAPP, EBP, ECI1, EIF1AY, EIF4EBP1, EIF5, ELOVL6, EMX2, ENO2, ENOPH1,
ERG28, ERP29, ESR1, EYA2, F5, FADS1, FADS2, FASN, FDFT1, FDPS, FERMT2, FKBP5, FKBP9, FLG, FLNA, FST, FTH1, GDF15, GGCT, GMDS, GNAI1, GNPDA1, GPX2, GREB1, GREM1,
GSTA4, GULP1, GYPC, HERPUD1, HMGCR, HMGCS1, HMOX1, HPGD, HS1BP3, HSD17B7, HTR2B, IDE, IDH1, IDI1, IFI27, IFIT5, IFITM1, IGF2BP3, IL6ST, INHBA, INSIG1, IRF7, ISG20, ITGBL1, KDM5D,
KLF6, LDLR, LMCD1, LOX, LPIN1, LPP, LRRFIP1, LSM5, LSS, MATN2, ME1, MELK, MFAP4, MFAP5, MID1, MID1IP1, MKNK2, MLPH, MME, MMP11, MOXD1, MSLN, MSMO1, MTHFD2, MX1,
MYH10, MYO1D, MZT2A, NAT1, NDN, NEBL, NSDHL, NUPR1, OAZ1, OLFML3, PCK2, PDGFC, PDLIM2, PEBP1, PHGDH, PIK3C2B, PIR, PLAAT3, PLN, PNPLA3, POPDC3, POU2AF1, PQBP1, PRKD1, PRR4,
PSAP, PSAT1, PSPH, PTER, PTGIS, PTK6, PTX3, PYCR1, PYROXD1, QPRT, RAB15, RAB32, RAD23B, RBMS1, RIOX2, RNH1, RPS4Y1, RSL24D1, RUNX1, S100P, SC5D, SCD, SCNN1A, SCRG1, SEL1L3,
SERF2, SFRP4, SFTPC, SH3TC1, SHMT2, SIAH2, SLC1A4, SLC1A5, SLC2A10, SLC2A6, SLC3A2, SLC7A1, SLC7A11, SORD, SPON2, SQLE, SRD5A1, SREBF2, SULT1A1, SYBU, TACSTD2, TBL1X, TCEA1, TGFB1I1, THBS2,
TM7SF2, TMEM204, TMEM97, TNFRSF17, TRAF5, TRIB3, TSC22D3, TXNDC9, UBE2E3, VAT1, XBP1, XPOT

Down-regulated or lower (241):
A2M, ABCA1, ABCC3, ABCG1, ACAA2, ADAMDEC1, ADARB1, ADGRF5, AGAP1, AKAP7, AKAP9, ALOX5AP, AMPD3, ANGPT1, ANGPTL4, ANPEP, APMAP, APOBEC3B, APOLD1, AREG, ARHGDIB, ASPH, ATP5F1B, ATP8A1, BAG3,
BMP2, BSG, BTBD3, C1QA, C1QB, C3, CA11, CA2, CALR, CAV1, CCL20, CCL4, CCL5, CCL8, CCND3, CD14, CD38, CD44, CD69, CD74, CD84, CDC20, CDCP1, CEACAM1, CFTR,
CHGB, CHI3L1, CHMP4A, CHST1, CITED2, CLCA2, CLEC2B, COCH, COL6A1, CP, CPB1, CPM, CRABP1, CRP, CSGALNACT1, CSRP2, CST7, CTNND1, CXADR, CXCL1, CXCL6, CXCL8, CYCS, CYP26B1, CYTL1,
DIRAS3, DNASE1L3, DPM3, DUSP2, DUSP6, EGR1, EGR2, EGR3, EIF4A3, ELP1, EML3, ENC1, F2RL1, FAM107A, FAM3C, FCGBP, FCGR3B, FLT1, FOCAD, FOSB, FOXO4, FUT1, GEM, GIMAP6, GJA1,
GPRC5B, GPX3, GRB7, GSDMB, GZMA, HBD, HES1, HLA-A, HLA-DQA1, HLA-DRB1, HSPA1A, HSPA6, HSPA8, HSPH1, ID1, ID2, ID3, IDO1, IER3, IGLL1, IL27RA, ISYNA1, ITGA3, ITM2A, IVNS1ABP,
JAG1, JUNB, JUP, KCNJ2, KDM3A, KIF14, KLRK1, KMO, KRT14, KRT16, KRT17, KYNU, LAPTM5, LIF, LIMA1, LXN, LY75, LYPD1, LYPD3, MAF, MAP3K5, MCTP2, MMP1, MMP10, MMP9,
MS4A4A, NDRG1, NECTIN3, NID2, NKX2-2, NPTN, NPTX2, NR4A2, NT5E, OLFM1, OPN3, PARVB, PCDH17, PCK1, PCSK1, PDGFRA, PGBD5, PI3, PLAUR, PLEK, POSTN, PPP1CC, PRF1, PRPF8, PRTN3,
PTGER2, PTGER4, RAB13, RAB14, RARRES1, RGCC, RGS16, RGS2, RNASE6, RTN1, RUVBL2, S100A7, S100A8, S100A9, SAT1, SDC2, SELENOP, SERPINI1, SIK1, SLC14A1, SLC1A3, SLC26A2, SLC2A3, SLC37A4, SLC3A1,
SLPI, SMC1A, SNX10, SOX9, SPARCL1, SPINK2, SPRY2, SRGN, ST18, STAP1, STC1, STEAP3, STX1A, SUN1, TDO2, TENT5A, TFPI2, TGFB1, TGM2, TLN1, TLR4, TM4SF1, TMEM158, TMEM45A, TMSB15A,
TRIB2, TSC22D1, TSPAN12, TUT7, VNN1, VSIG4, WWTR1, XCL1, XYLT1, YES1, ZC3H12A, ZFP36, ZIC1, ZNF331, ZNF395, ZZEF1
